Gene set: A549 EED226 100NM 24H
Species: Homo sapiens
Database: Enrichr library Sciplex Drug Perturbation Signatures 2025
Set type: genes differentially expressed after treatment with a drug or compound
Resource: https://jaspar.elixir.no/

Up-regulated or higher (499):
AARS1, ABCC2, ABCF1, ACACA, ACBD6, ACSL3, ACTN1, ACTN4, ACTR2, ADGRA3, ADGRG6, ADIPOR2, ADNP, AFF1, AGR2, AHCTF1, AHI1, AKAP11, AKIRIN1, AKR1C2, AKR1C3, ALDH3A1, AMBRA1, ANKH, ANKIB1,
ANLN, ANXA1, ANXA2, ANXA4, ANXA8L1, AOPEP, APLP2, ARB2A, ARHGAP11B, ARHGDIA, ARMH3, ARPC2, ARPP19, ASPH, ASXL1, ATAD2B, ATM, ATP1B1, ATP1B3, ATP2C1, ATP5F1B, ATP5MF, BASP1, BAZ2A, BCAP31,
BMPR2, BRAF, BRCA1, BTBD1, BUB1, CALCOCO2, CALM2, CALR, CALU, CAMSAP1, CCDC138, CCDC88A, CCM2, CCNI, CCNY, CCT5, CD109, CD47, CDC25C, CDC42EP4, CDKAL1, CEACAM6, CENPF, CEP135, CEP20,
CEP290, CFAP44, CHD9, CHIC2, CKAP4, CLSTN1, CLTC, CLU, CNTLN, COL5A2, COMMD10, COPA, COPB1, CRADD, CREBBP, CRIM1, CSE1L, CSGALNACT1, CSRP1, CTNNA1, CTPS1, CTSB, CUEDC1, CUL2, CUL5,
CYB5B, DCAF1, DCLK2, DCTN4, DDX17, DDX60L, DENND5B, DHDDS, DHX40, DIAPH1, DLG1, DLG5, DLGAP3, DOCK1, DOCK10, DSPP, DSTN, EBF1, ECPAS, EEF1B2, EEF2, EFNA5, EFTUD2, EGLN1, EIF2S3,
EIF5B, EMC10, EMC3, ENO1, EP400, EPB41L1, ESF1, ETNK1, ETV6, EXOC4, EXT1, F2R, FADS2, FAF1, FANCC, FANCL, FANCM, FAT1, FBL, FBXO17, FGD4, FKBP4, FLII, FLNA, FNBP4,
FRMD5, FSTL4, FTSJ3, FUS, GALNT2, GAPDH, GCLC, GCLM, GCNT2, GEN1, GLB1, GLIS3, GMPS, GNB1, GOLPH3L, GPATCH4, GPBP1, GRID1, GSTP1, HACD3, HACL2, HELLS, HERC2, HMGA2, HNRNPA1,
HNRNPC, HNRNPD, HNRNPK, HOMER2, HSP90AA1, HSP90AB1, HSP90B1, HSPA4, HSPH1, IDH3G, IFT140, IGF2BP3, IKBIP, ILRUN, IMMP2L, IPO7, ITCH, ITFG2, ITGA3, ITGA6, ITM2B, KANSL1, KAT6A, KDELR1, KIF14,
KIF16B, KIF18B, KIF21A, KIF23, KIF5B, KIFC3, KIRREL3, KMT2C, KMT2E, KPNB1, KRIT1, KRT18, KRT7, KRT8, KRT81, LAMA5, LAMP1, LDHA, LDLR, LGR4, LITAF, LLGL2, LMAN1, LOC102724023, LOC112694756,
LRIG1, LRP12, LTAP1, LYN, MAP3K2, MAP4, MAP4K4, MAP7, MARCHF7, MARK4, MAST2, MBTPS1, MCM3, MCM4, MCM6, MED29, METTL15, METTL8, MGST1, MGST3, MMS22L, MPRIP, MRPL20, MRPL41, MRPS25,
MRTFB, MRTO4, MSI2, MTA3, MTMR14, MYH9, MYLK, MYO10, MYO1B, MYO1E, MYO5C, MYOF, MZT2A, MZT2B, NAA15, NAA25, NAP1L1, NAV3, NCAPD2, NCOA6, NDUFAF6, NDUFS4, NEIL3, NEO1, NETO2,
NFIA, NHP2, NIN, NME1, NOC2L, NOTCH3, NSMCE2, NUBPL, NUCKS1, NUDC, NUFIP2, NUMBL, NUP153, NUP85, NUSAP1, OPN3, OS9, OSBPL1A, OTUD7B, PA2G4, PACSIN2, PAFAH1B1, PAFAH1B2, PARD3, PARN,
PAXIP1, PBRM1, PBX1, PCDH9, PCYOX1, PDE10A, PDE4B, PDE4D, PDGFD, PDIA3, PDIA6, PDK4, PFN1, PGAP1, PHB1, PHF20, PIR, PLCE1, PLEC, PLEKHA5, PMEPA1, POFUT3, POGZ, POLA1, POLE2,
POLG2, POLN, POLR2L, POTEF, POU2F1, PPIB, PPP1R12A, PPP1R9A, PPP2R1A, PPP3CA, PRELID2, PRKAA1, PRKCA, PRKCI, PRKD1, PRKDC, PRMT1, PROCR, PRPF8, PRR11, PRRC2B, PSMD1, PSPC1, PTMS, PTPN4,
PTPRM, PTRH2, R3HDM2, RAB10, RAD51B, RAPGEF1, RBBP8, RBFOX2, RBL1, RERE, RHOC, RNASEH1, RNF121, RNF149, RNF34, RNF38, RNGTT, RPH3AL, RPL15, RPL18, RPL30, RPL37A, RPL8, RPLP1, RPLP2,
RPS13, RPS14, RPS2, RPS29, RPS5, RPS6, RRP7A, RTF1, SAP130, SCAF8, SEC11A, SEC61A1, SEC63, SELENOI, SEMA4G, SEPTIN11, SERBP1, SERF2, SERPINH1, SFTPA2, SGPP1, SH3D19, SIPA1L3, SKA2, SLC45A4,
SLC6A6, SLF2, SLIT3, SMAD6, SMAGP, SMARCC1, SMG5, SMIM44, SMOX, SNRNP200, SNTB2, SNX13, SNX17, SOAT1, SPATS2L, SPPL2A, SPPL3, SPRED2, SPTBN1, SRPK2, SRSF10, SRSF7, SSR1, SSRP1, STAT1,
STK10, STK32B, SUMF2, SVIL, SYNE2, SYNRG, TAF15, TAGLN2, TANGO6, TAOK3, TBC1D5, TBC1D8, TBX18, TCAF1, TCERG1, TEAD1, TET1, TGFBR3, TGOLN2, THADA, TK1, TM4SF1, TMBIM6, TMCC1, TMEM181,
TMEM267, TMTC4, TOP2A, TOPBP1, TPX2, TRAPPC9, TRIM56, TSC22D2, TTC27, TTLL10, TXLNG, U2SURP, UBA1, UBAP2, UBE2D3, UBE2E2, UBE2G1, UBE2K, UBE2R2, UBL4A, UBOX5, UBTF, ULK4, URB1, USP32,
USP7, VCAN, VCL, VDAC1, VEZT, VIRMA, VPS72, VRK2, WAC, WASF2, WDR62, WRN, XIAP, XPO4, XPR1, XRN2, YLPM1, ZC3H7A, ZMYND8, ZNF169, ZNF367, ZNF567, ZNF638, ZRANB3

Down-regulated or lower (500):
ABCC1, ABCC3, ABCC4, ACAP2, ACBD3, ADAM17, ADAM9, AFF4, AGAP1, AGTPBP1, AKAP13, AKR1A1, AKT3, ALCAM, ALDH3A2, ALKBH5, ALS2, ANK3, ANKFY1, ANKRD11, ANKRD27, ANKS1A, ARFGEF2, ARHGAP1, ARHGAP11A,
ARHGAP12, ARHGAP21, ARHGAP26, ARHGAP5, ARHGEF2, ARID1B, ARID4B, ARIH2, ASH1L, ATG4B, ATL3, ATN1, ATOSA, ATP2B1, ATP6AP1, ATRN, ATXN1, ATXN2, B4GALT5, BAIAP2L1, BCAS3, BCL2L1, BMPR1B, BPTF, CA12,
CACNA1D, CACNA2D1, CAMK1D, CAMK2N1, CAMKMT, CAPN2, CAPZB, CASK, CATSPERB, CCDC6, CCDC85C, CDC123, CDCA2, CDK8, CEBPZ, CEMIP2, CENATAC, CENPB, CFAP36, CFH, CHFR, CHGB, CHKA, CHORDC1, CLASP1,
CLIP2, CLNS1A, CLPTM1, CMIP, CNKSR3, CNNM2, CNOT1, CNOT2, CNTN1, CNTNAP3, CNTNAP3B, COX5A, CP, CPEB4, CTBP2, CTNND1, CTSD, CUX1, CYB5R4, CYFIP1, CYP24A1, CYRIB, CYSTM1, DAZAP2, DBI,
DCAF5, DCAF6, DCAKD, DDRGK1, DENND11, DENND1A, DENND4C, DHTKD1, DHX8, DIP2C, DNAAF9, DNAJC7, DNMBP, DNMT3A, DOCK5, DPP8, DROSHA, DST, DTNBP1, DYM, EDN1, EEF1D, EFR3A, EGFL7, EGFR,
EGR1, EHBP1, EIF2AK1, EIF2S2, ELL2, ENOSF1, EPB41L4A, EPC1, EPN2, EPS8, ERC1, ERC2, EREG, ERLEC1, ERRFI1, ETF1, EVA1C, EXOC6, FAM20B, FAM219A, FBXO11, FBXO34, FBXW7, FBXW8, FCGBP,
FGA, FGD6, FNBP1, FNDC3A, FOSL1, FOXP1, FRMD3, FTO, GABPB2, GALNT15, GDI2, GDNF, GFPT1, GGNBP2, GINM1, GMDS, GNA12, GNAQ, GNAS, GOLGA4, GOLGB1, GOLM1, GON4L, GPATCH8, GPC6,
GPCPD1, GPRC5C, GPRIN3, GRB10, GSE1, GTF3C2, GULP1, H2AC6, HAVCR1, HEATR5A, HECTD4, HECW1, HERPUD2, HGD, HIF1A, HIP1, HIPK2, HLCS, HM13, HMGCS1, HNRNPA3, HNRNPH1, HNRNPLL, HOOK3, HSD17B12,
HSPA5, IARS1, IBTK, ID1, IDH1, IER3, IGF1R, INPP4B, INVS, IQGAP1, IQGAP2, IRS1, ITGB5, ITSN1, ITSN2, JMJD1C, KCNT2, KDM5B, KDM7A, KIF3C, KLF6, KLHL22, KPNA6, KYNU, LAMP2,
LARP4B, LATS1, LATS2, LDLRAD3, LIMA1, LIMCH1, LMO7, LMTK2, LONP2, LPGAT1, LPP, LRMDA, LRP10, LRRFIP1, LSM14A, LUC7L, MAGI2, MALT1, MAML3, MAP1B, MAP3K1, MB21D2, MBD5, MCU, MDM2,
MEGF9, MGLL, MICAL3, MICU1, MITF, MKLN1, MLPH, MLXIP, MORF4L1, MPG, MTERF4, MTHFD1L, MTMR12, MTUS1, MUC5AC, MUC5B, MYDGF, MYO5A, NACC1, NBEA, NCOA1, NCOA2, NCOA3, NDUFS1, NEDD4,
NFAT5, NHSL1, NIPSNAP1, NOSTRIN, NPLOC4, NQO1, NR6A1, NRG1, NRP1, NSD1, NSRP1, NT5C2, NTN4, NUP107, OGA, OPHN1, OPTN, OTUB1, PABPC1, PACS1, PALLD, PAN3, PARD3B, PARG, PARP4,
PAWR, PCDHB16, PCED1B, PCMTD1, PCNX1, PCNX4, PDCD6IP, PDE7A, PDE8A, PELI2, PEX14, PHACTR4, PHF20L1, PHF21A, PHLPP1, PIK3C2A, PILRA, PLCB4, PLD5, PLEKHA1, PLEKHA7, PLEKHH2, PLIN3, PLOD2, POLR1A,
PPM1G, PPP1R21, PPP2R5E, PPP4R1, PSEN1, PSMA1, PSMF1, PTBP3, PTGR1, PTP4A2, PTPN12, PTPRA, PTPRG, PTPRK, PUM2, RAB6A, RABGAP1L, RACK1, RAD9A, RALGPS2, RAPH1, RARRES1, RASAL2, RBFOX3, RBM47,
RBM6, RC3H1, REV3L, RHPN2, RIN2, RNASE3, RNF145, RNF19A, RNF213, RNF216, RNF217, ROBO1, ROCK2, RPL13A, RPL6, RPLP0, RPS7, RRAS2, RSBN1L, RUSC2, S100A6, SBF2, SCARB1, SEC16A, SEC62,
SELENOF, SEPTIN6, SERINC5, SERPINA2, SERPINE1, SESTD1, SEZ6L2, SHANK2, SHLD1, SLC22A3, SLC25A21, SLC2A3, SLC37A3, SLC38A1, SLC38A2, SLC38A9, SLC9A2, SMAD2, SMAD3, SMC5, SMYD3, SMYD4, SNRPA, SOX4, SPAG9,
SPATS2, SPG11, SPINT2, SPTAN1, SQSTM1, SSH2, SSR2, ST8SIA4, STAG2, STK39, STRN3, STX17, SYT1, TACC1, TALDO1, TANC2, TANK, TAOK1, TAPBP, TBC1D32, TBC1D4, TBCA, TBL1XR1, TBXAS1, TC2N,
TCF12, TEX2, TFPI, THRB, THSD7A, TJP1, TLK2, TMBIM1, TMC5, TMEM156, TMEM51, TMEM65, TMOD3, TNFRSF10B, TNFSF15, TNKS, TNPO1, TNRC6B, TNS4, TOP6BL, TP53, TP63, TPI1, TPM4, TRA2A,
TRA2B, TRAM1, TRIM66, TRIO, TRIOBP, TRPM7, TSPAN4, TTC17, TTC28, TTC39B, TTC6, TTLL6, TXNRD1, UACA, UBE2H, UBQLN1, UBXN4, UEVLD, ULK2, UNC13A, URI1, USP34, USP36, VPS13C, VPS54,
WDFY3, WDR72, WWOX, YAP1, YARS1, YBX3, YME1L1, YWHAG, YWHAQ, YY1AP1, ZBTB11, ZBTB20, ZBTB7A, ZCCHC10, ZCCHC7, ZFAND3, ZFAND6, ZFHX3, ZFYVE9, ZKSCAN1, ZMYM2, ZNF217, ZNF280D, ZNF3, ZSWIM7
